Organism: Homo sapiens
Source: Harmonizome dataset Tahoe Therapeutics Tahoe 100M Perturbation Atlas
Set type: drug perturbation
Association: gene-drug perturbation associations by differential expression of gene following drug perturbation
Measurement: gene expression by RNA-seq

Increased expression (100):
SCD, CPED1, TPT1, RPL23, CRIM1, ZFAND3, CAMTA1, KMT2C, HDAC9, NCEH1, TEAD1, SREBF2, DSCAM, UBR5, SAMD4A, RPL35A, SLC38A2, PGK1, RBM39, AHI1, TMSB10, HMGCS1, ANKRD11, NBEA, ATOSA,
SMYD3, HNRNPA2B1, ANKRD17, ASXL1, HNRNPH1, ANKRD12, EXT1, PPP2R2A, ACSL3, EVI5, QKI, TNPO1, SLC5A3, GLI2, KMT2E, TTC28, WSB1, EFNA5, PUM2, KDM3A, FDPS, ITGA10, PNISR, INPP4B, SETD5,
TBL1XR1, KIAA1958, TMEM41B, NAA15, B3GALT1, NKTR, ECT2, PTK2, RAPGEF6, SRSF11, EIF4A2, NFE2L2, PLXNA1, GLS2, EXOC4, SFPQ, CTIF, ACACA, TCERG1, ENOX1, ERBIN, ARID1B, NAV2, KAT6A, FHAD1,
TNRC6B, SLC7A1, ANKHD1, HSD17B12, XKR6, ZNF638, SPPL3, LPP, CREBBP, PTPRG, FBXO11, PMM2, PYGB, MAP4K4, AGAP1, NUFIP2, CCNY, GBE1, SEC63, DUSP6, MYL12B, GNB1, RNF145, SMURF2, HIVEP2

Decreased expression (100):
GAPDH, PKM, HSPD1, S100A6, LDHA, CCND1, CITED2, PTMA, TPM4, RPLP0, HSP90AB1, MINDY2, POTEF, ACTG1, PFN1, RPS8, ITGB1, ENO1, PDE4B, HSP90B1, S100A4, EEF2, PHLDA1, NFAT5, GLI3,
BNIP3, BMP10, RPL28, HSP90AA1, TMSB4X, EIF2AK2, LOC102724023, RPS6, DSTN, PRKDC, RHOA, RPLP1, GCNT1, HSPB1, RPS27, CERT1, TRERF1, MKI67, EEF1A1, PDE4D, RPS2, RPS13, TUBB4B, ARL4C, SEPTIN7,
DPYD, ITGA6, DIAPH3, SERBP1, S100A9, FOXP1, GCLM, PABPC1, HNRNPA1, ATAD2, S100A10, ACTR2, B2M, VDAC1, RPL3, TUBA1B, BLTP3B, RPL37A, HEG1, SERPINB1, CYB5B, RPL7, P4HB, AHNAK, PDIA3,
HDGF, TOP2A, FAT1, YBX1, RPL27A, RPL13A, EMP3, PNPT1, MBNL1, ARHGAP25, RPL39, ADAM10, ALDH3A2, SOX9, SCARB2, YWHAH, ATXN1, TUBB, CALM1, RPL7A, TPR, HMGB1, SBF2, TPM3, MYO5A

Set: Berbamine_SNU-1
Berbamine perturbation in SNU-1 cell line (Tahoe Therapeutics)
